Cell-essential genes in NCI-H1975
Homo sapiens, BioGRID ORCS

Genes with a Scaled Bayesian Factor (BF) greater than 0 were identified as fitness genes (hits) for this cell line in this CRISPR screen. The modified BAGEL analysis computed gene-level BFs by the sgRNAs by averaging them instead of summing them. A 5% FDR threshold was used.

Cells: NCI-H1975 (Non-Small Cell Lung Cancer Cell Line)
Setup: Timecourse, 14 Days
Phenotype: cell proliferation
Library: Human CRISPR Library v.1.1 (CRISPRn, knockout, Cas9)
Format: Pool, negative selection
Genes scored: 17995
Analysis: BAGEL
Hit criterion: Score.1 (Bayes Factor) > 0.0
Study: Behan FM (2019), PMID 30971826

Hits (1858):
EIF3CL, PSMC2, PHAX, EIF3A, CDC37, WDR43, POLR3A, PLK4, DYNC1I2, SRP19, MT1E, RPL22, PMPCA, LUC7L3, GPN1, EIF2B2, DHX37, TUBGCP3, EEF2, SPOUT1, YBX1, YARS1, XRCC6, XAB2, WDR33,
WDR1, VPS25, USP39, UBTF, UBR4, UBL5, UBIAD1, UBE2I, UBA52, POLR1F, TUBGCP4, TSR2, TRAPPC3, TOP2A, TICRR, THOC2, TCP1, TBCB, TBC1D3F, TAF6, SUPT5H, SRSF7, SRSF3, SRSF2, SRP54,
SPC25, SPC24, SNUPN, SNRPG, SNRPF, SNRPE, SNRPD3, SNRPD1, SNRPA1, SNRNP35, SNRNP27, SMU1, SMC4, PRELID3B, SF3B5, SF3B3, SF3B6, SF3A3, SF1, SEC61A1, SBDS, SARS1, RUVBL2, RSL24D1, RRN3,
RRM1, RPSA, RPS8, RPS7, RPS5, RPS4X, RPS3, RPS28, RPS23, RPS20, RPS2, RPS19, RPS18, RPS16, RPS15A, RPS15, RPS14, RPS12, RPS11, RPLP2, RPL8, RPL7, RPL6, RPL5, RPL38,
RPL37A, RPL34, RPL32, RPL31, RPL30, RPL3, RPL27A, RPL23A, RPL23, RPL21, RPL19, RPL18A, RPL17, RPL15, RPL13, RPL12, RPL11, RPAP1, RPA3, RHEB, RGPD6, RCL1, RCC1, RBMX, RANGAP1,
RAN, PUF60, PSMD12, PSMD11, PSMC4, PSMC3, PSMB4, PSMB3, PSMB2, PSMA6, PSMA3, PRPF38A, PRPF31, PRMT1, PRELID1, PRC1, PPIL2, POP5, POLR3B, POLR2K, POLR2F, POLR2B, POLR2A, POLD1, POLA2,
PLK1, PKMYT1, PHF5A, PHB2, PHB1, PCNA, PCID2, ORC6, NUTF2, NUS1, NPIPA5, NOP58, NIFK, SNU13, NEDD8, NEDD1, NARS1, CIAO3, NAA50, MYC, MFAP1, METAP1, MED6, MED4, MED30,
MED20, MED11, MCM7, MCM3AP, MARS1, MAK16, MAGOH, MAD2L1, LSM7, LSM5, LSM3, LCE1E, KIF23, KIF11, INTS9, IMP3, IARS1, HSPA9, HNRNPL, HMGCS1, H2BC15, H2BC7, H2BC3, H2AC14, GTPBP4,
GTF2B, GTF2A2, GSPT1, GRB2, GPN2, RACK1, GINS2, GINS1, FAU, FAM86B1, ESPL1, EIF4E, EIF4A3, EIF3B, EIF1AX, EGFR, EEF1A1, DTL, DONSON, DHDDS, DDX54, DDX11, DDOST, DBR1, DARS1,
CTDP1, CSE1L, CRNKL1, CPSF3, CKAP5, CENPK, CDT1, CDK1, CDC7, CDC27, CDC16, CCT8, CCT6A, CCT4, CCT3, YJU2, CFAP298, BIRC5, BCL2L2-PABPN1, BANF1, AURKB, ATP6V1A, ATP6V0C, AQR, ANKLE2,
ANAPC10, ALG1, ACTR10, ACTL6A, ABCE1, PSMG4, IPO11, PSMA7, LSM2, CCNA2, PMPCB, POLR2G, NUP93, SART3, PPP1R12A, OGT, RPLP1, NAT10, NCBP1, RBM39, PSMD6, RBX1, GTF2E2, GTF2E1, CAPZB,
VPS28, TBCD, ALG1L1P, BCAS2, CDK4, PSMA2, CCNK, VDAC1, UTP20, DIMT1, VCP, INTS11, EXOSC9, SS18L2, TUBG1, TRAPPC8, POLR2C, NAA15, IGBP1, COPB2, ALG2, USPL1, ERH, ERCC3, CDC5L,
HAUS6, MED27, RACGAP1, MED14, TRNT1, SEC13, NCBP2, MED22, CNOT3, EFL1, ARL2, NDUFC2-KCTD14, WEE1, TIMM23, CENPW, EIF3F, COPB1, SNRNP200, NOL6, MCM2, FBXO5, IPO13, DDX56, GINS4, TRMT112,
RPS21, MED29, TSR1, POP1, HNRNPK, QARS1, RBBP5, U2AF1, TONSL, PIK3CA, NSF, SRBD1, NPLOC4, CTCF, PSMA5, DYNLRB1, SOD1, RIOK2, MDN1, EFTUD2, CENPA, POLR3H, THOC5, CDC6, TSLIG1,
HAUS5, NUCLEOLIN, RIC1, PSMD2, MIS12, RBBP4, PSMD3, DHX15, CLP1, AARS1, RBM25, PDCD7, HEATR1, EXOSC4, UXT, ARIH1, SNAPC3, HAUS3, PSMB5, PRAMEF6, SMG1, COPS2, NUP50, BRF2, NUP85,
RTF2, PRPF4, ZBTB35, SNRNP25, SAE1, DTYMK, USP5, BCL2L1, PAF1, TPR, PTPN11, NUP62, CDK9, HAUS1, CHAF1B, U2AF2, CDC45, CDC20, PRIM1, SNAPC4, PPP1R8, CARS1, ARGLU1, RNF20, NOP56,
CDC23, CHEK1, AFG3L2, HNRNPU, MED28, SPCS3, NUP133, PPIL4, RBM14, PDS5A, RPF2, SYVN1, HAUS4, EXOSC6, CLSPN, SF3B4, KAT8, RSL1D1, ECD, RPL36A, DDX21, RPL36, EIF3E, RPA1, MAT2A,
DAD1, TBL3, SKP1, PABPC1, THOC7, TANGO6, WDR75, NKX2-1, EXOSC3, SKIC8, ARF4, PGGT1B, KCMF1, TSG101, RBM17, SLU7, CENPM, XPO1, ALG5, SYMPK, GTF3C1, HMGCR, RRS1, PRPF19, COPS5,
CEP192, U2SURP, ZCCHC9, VARS1, UFD1, PSMB1, DDX47, CRKL, PLRG1, VIRMA, EIF4A1, GMPPB, UTP18, SEM1, EXOSC8, ATP6V1C1, PAFAH1B1, NUF2, ELOB, H2BC9, AKIRIN2, KARS1, WDHD1, SACM1L, ISCU,
DMAP1, TOP3A, SFPQ, BYSL, NAPA, SYF2, NCAPG, RPL10A, DUT, RPL26, DDB1, SUMO2, RPL7A, SRSF11, NRDE2, SNRPD2, ALG11, H3C14, COPZ1, POP4, CCNB1, SF3B2, SPDL1, RFC5, UBA2,
UTP25, LSM4, POLR2E, BRD4, PSMB6, PSMA1, RPN2, HDAC3, FARSB, EIF2B4, MPHOSPH10, BUB3, INTS7, NELFA, RPA2, NUP88, RIOK1, PFN1, PRPF38B, ARCN1, SRSF1, ALYREF, PMF1, RPS27A, PRPF8,
EIF3D, TUBA1C, WDR82, POLR2D, LARS1, ZNHIT2, KIN, COPS6, UTP4, PPP1R10, PAM16, NCAPG2, ALG14, TRAPPC1, SSU72, PSMB7, POMP, DHFR, SART1, MIS18BP1, FBL, HAUS7, CDK11A, TAF12, PWP2,
HINFP, CHMP2A, HYPK, ANAPC1, SRP68, POLR2H, RFC3, BMS1, INCENP, AHCTF1, ATP6V1B2, MCM5, HARS1, TFIP11, HJURP, MTREX, EIF2B3, CCT7, SUPT6H, RPP38, EXOSC7, NACA, TNPO3, ATP6V0D1, GNL3,
LSM11, SNRPB2, TTC27, RINT1, PABPN1, PNO1, NOP14, SUPT16H, ZPR1, ITGAV, BOP1, DDX20, COPA, RPL7L1, TOPBP1, RABGGTB, LAS1L, SEC61G, NUP155, NIP7, UTP15, CDC123, MTOR, ZC3H13, PSMC6,
LSM10, PSMD1, TUT1, KPNB1, GPS1, DDX18, RPL27, BUD23, TXNL4A, CDC73, RPL18, PDRG1, ACTR2, URI1, SON, SF3A2, RUVBL1, RPS9, RPL14, RNMT, RAD21, PSMD14, PSMD13, PPP1CB, POLR2I,
NUDT21, MVK, HAUS2, GTF2F2, FARSA, EIF3I, DDX10, CPSF2, CLNS1A, CENPL, CCT2, BUD31, GRPEL1, NKAP, POLR1C, POLR1B, LONP1, RNF4, EIF2S3, CWC22, MED31, ACTB, THOC1, H3C13, POLR3F,
CNOT1, SRFBP1, METAP2, NAPG, KRR1, RRP12, ATP6V1H, RAE1, RPS13, POLR2L, WDR70, PYROXD1, CENPC, SNF8, HCFC1, BRF1, NUP160, TARS1, MZT1, DDX6, SSRP1, SLC35B1, UBB, CDC42, SNRNP70,
ANAPC2, NUDC, USP37, SKA1, RAD51, PCBP1, RBBP8, BRIX1, NPAT, NRBP1, TUBB, NUBP1, RARS1, EAPP, RFC4, NSL1, CENPN, LTV1, SPCS2, SLC39A7, INTS4, NCAPH2, NUP58, CSTF3, RPS24,
TUBGCP2, MYH9, PPP1R2, NUP107, MED26, NOL10, INTS8, PNN, EIF2B5, MED17, GARS1, EIF1AD, XRCC5, RPL13A, WBP11, EBNA1BP2, TAF1C, DHX16, ARPC4, DKC1, STX18, PDPK1, PPP2R1A, MCM4, DYNC1H1,
POLD2, CPSF1, AAMP, H2BC4, CTR9, CHMP6, RPL4, GTF2H2C, SBNO1, DHX8, PPWD1, TMEM258, TOP1, CRCP, CTNNBL1, MTBP, GUK1, PSMG3, ATP5F1A, CHERP, ATP6V1G1, TRAPPC11, KANSL2, SF3A1, SAP30BP,
POLE, RPLP0, PSMA4, VPS37A, TPX2, NVL, TPT1, TAF2, CCNH, DNAJC19, TGS1, SGO1, SDAD1, MAX, NELFB, EXOSC2, KRTAP4-2, RBM5, KIF4A, TTC1, SRP9, RNF113A, GTF3A, RRM2, ZNG1A,
ELAC2, GNL2, ZC3H8, SNW1, NSA2, CDK12, H2BC13, DNAAF10, TUBA1B, FNTA, NLE1, YKT6, DCTN6, SIN3A, SDE2, PPP1R7, NHLRC2, ANAPC4, PMF1-BGLAP, CHMP7, NOB1, RAMAC, YPEL5, SYS1, TUBGCP5,
SCFD1, UPF1, SAP18, FAM32A, RNPC3, PLA2G10, NRF1, ZBTB7A, ATP1A1, PCF11, ILK, TRIM49D1, CPSF6, NELFCD, RHOA, DDX3X, RRP7A, PSMD7, NGDN, UTP6, RBBP6, ANAPC5, SLC7A6OS, SNAPC2, RBM42,
PFDN2, EIF6, GPKOW, PTPN23, ATP2A2, ISG20L2, RPL35, ING3, EIF3J, KRTAP9-4, TAF10, UTP11, IMP4, WDR36, TIMELESS, PTK2, BORA, TBCA, ORC1, RRP9, KRTAP4-11, ZNF705D, UBA1, SMC2, ELOC,
IDH3A, NHP2, UPF2, CLTC, TUBGCP6, EIF5A, RNGTT, ERCC2, DDX5, PPAN, POLR3K, RRP1, CCT5, ARFRP1, NOP16, EPRS1, SNRPB, POLR3E, VMP1, RPS6, GTF3C2, MCM6, GBF1, MRTO4, WTAP,
RBM19, SUPV3L1, POLD3, NUP205, PSMD4, SEC63, H2AC16, KRTAP5-10, KMT2A, MASTL, EIF3C, WDR12, NUP214, EIF2S2, TXN, NOL7, EXOSC5, MMS22L, RABGGTA, LCE2A, GEMIN5, TTK, WDR3, ATP5F1D, PGAM4,
BANP, STAT3, CUL3, CDK7, GTF2A1, MEPCE, INTS3, WARS1, INTS2, DSN1, ISY1, TTI1, TRAPPC5, ATP6V0B, COPE, NFS1, BNIP1, ELP4, DIS3, RPL35A, GOLGA6A, EXOC1, ATP6V1E1, CDCA5, FCF1,
CDCA8, ZWINT, ELP3, EEF1B2, NDC80, SENP6, HUWE1, SUGP1, IFITM3, LIMS3, PRPF6, SHC1, ABCF1, SKA3, TEX10, INO80, GGPS1, NUFIP1, UBAP1, CMPK1, MED18, TAF1, LCE1F, H2AC15, HSP90B1,
IL6ST, YAE1, SUPT4H1, RPTOR, PFDN6, TMA16, RPAP3, RMP64, ICE1, AATF, TIMM13, MED21, HAUS8, DDX27, RTF1, SLC25A3, SMC1A, THG1L, ETF1, NOC2L, RPP14, NFYC, DDX41, NFYB, NOC4L,
COPG1, CENPI, EIF5, NCAPD3, GOLT1B, RHOQ, VCX2, AMY1B, YTHDC1, RPS29, SNAPC1, TOMM22, NUP43, MCM3, HSPA8, SUDS3, EWSR1, ASCC3, CHAF1A, ZNF207, FMC1-LUC7L2, SMC6, SRPRA, MEN1, POTEI,
AFG2B, ZNF830, POU5F1B, ELP1, NAA38, SNAPC5, LCE1A, RPF1, RPAP2, PISD, POLR3C, AURKA, GAR1, KRTAP5-6, NAA10, TAF7, GINS3, ESS2, ABCB7, DNAJC17, ATP5F1B, VHL, RBM8A, GPN3, EIF2S1,
BACC1, SFSWAP, ZNF407, CENPE, NMD3, LIMS1, AFG2A, ATR, KRT86, LSG1, H2AC17, RAC1, COXFA4, RMP24, EIF4G1, THOC3, DDX49, OIP5, OPA1, KTI12, RGP1, VPS13D, PRAC1, IK, POTEM,
DCTN3, KDM2A, PES1, CCDC59, PRPF18, THAP5, SKA2, RPP40, RPP30, AK6, HNRNPA2B1, COG1, CHD4, ELP2, NAA25, VPS29, RGPD2, WDR77, EIF1, PPA1, USP36, ATP5PO, DHFR2, LIN52, NOM1,
DPY30, NOPCHAP1, PKN2, MICOS10, ELP6, HTATSF1, PDAP1, ROMO1, ALG13, PREB, SLC7A1, KRTAP12-4, TIPIN, POLR1E, RBMXL1, TRAPPC2, HNRNPC, PRPF40A, SRF, USP10, CCAR1, NUP153, TTI2, COPS8, NUP54,
TRRAP, TRMT5, NAA20, SRRM1, GNL3L, PAXBP1, TELO2, SRSF10, CACTIN, POLR1A, GGTLC1, KRTAP21-1, RTCB, SRRT, DNAJA3, DDX52, STIL, ABT1, DNM2, ZNF492, NELFE, POP7, NCKAP1, CDC26, GOSR2,
LCE2C, UTP14A, MED9, DDX46, LEMD2, SF3B1, VPS35, CENPT, TINF2, H2AC18, SAMM50, VPS18, RASA4, SEH1L, LTO1, 729574, DNTTIP2, LAMTOR3, PSMC1, ZNHIT6, WAC, ATP5MG, H2BC11, CTU1, RIC8A,
NOL8, H2BC21, RPN1, ZNF335, DNMT1, RAB7A, PLGLB2, XRN2, ARHGAP11A, SLBP, NUMA1, TARDBP, WWTR1, HAPLN2, ACO2, GMPS, HSBP1, DDX55, KAT5, CMTR1, MAP3K7, COX7B, MTA2, YRDC, TTF1,
GGTLC2, MOCS3, PABPC1L2B, H2AC20, BIRC6, EIF3K, FNTB, ARFGEF1, UQCR11, DDX51, TOMM40, POLE2, PRP4K, SMG6, UBA6, SRPRB, RRP15, CHCHD4, BCCIP, KRTAP4-8, H2AC6, RPS10, GTF2H1, ALG10B, LCE2D,
HSPA5, ZNG1C, AGAP6, POTEJ, HIRA, RAPGEF1, DUXA, BRPF1, CDC40, DPH3, NDUFB10, OSTC, COX17, GEMIN7, KNL1, ADSS2, TMEM242, METTL14, GTF3C3, FSAF1, CEBPZ, ASH2L, MED7, EIF5B, POU5F1,
CUL2, GABPA, DENR, RNF40, SMC5, TAF1B, GTF3C4, DPAGT1, LSM6, NXF2, SEC61B, BUB1B, SRP72, RANBP2, COPS4, RLIM, PDCD11, NOL9, USP8, URB1, UBE2L3, PELO, LIMS4, CNOT11, H3-4,
ECT2, FOXM1, DEXI, SLC3A2, WDR18, DSCR4, NDOR1, RFC2, SCD, GTF2H2, PRMT5, FCGR1A, CIAPIN1, PSMD8, RPL24, WNK1, CTAG1B, CSNK1A1, TRAPPC13, SMARCA5, KRTAP5-11, TLN1, SARS2, SEC23IP, EIF5AL1,
H2BC6, ZFC3H1, ANAPC11, ELOF1, DNAJB6, EIF3M, PDCL, PNPT1, POTEG, OTOP1, KCTD10, CIAO2B, NCAPH, NUDT4, CYFIP1, RFT1, MARS2, COG3, MRPL43, IGF1R, AK4, DPM3, WDR7, AK3, POLA1,
CMC2, ZBTB17, NOP53, EGR2, BUB1, EAF1, WBP1, ERBB2, SSB, UBE2H, HNRNPM, NUP98, COX20, CAB39, HBS1L, YWHAE, MRGBP, SRCAP, EP400, PDCD5, DHX33, SHQ1, HSPA13, PYURF, MED10,
CRCT1, PRPF3, PPP1CA, MPDU1, DBF4, VCY, TCOF1, CXXC1, TBCC, EXOC3, MAEA, OSBP, NOP10, MFN2, MST1, PIGB, GEMIN2, TWF1, EIF3G, VCL, SPDYE1, DRD5, RNPS1, NOL12, FAM120A,
SEC62, KIF18A, MTERF3, ATXN10, ILF3, MRPS12, BCAP29, BET1, ESF1, DGCR8, UBR5, XRN1, INTS12, CCDC144A, PTPN20, CTAG1A, TRIM49, MESD, KRTAP5-1, MCRS1, BUD13, KCNJ9, NOC3L, C7orf25, SLX4,
WDR83, FKBP1A, BCLAF1, RANBP1, MTPAP, DDTL, UQCRFS1, SCARF1, GAK, MRPL57, H2BC8, TLK2, OXA1L, ATP6V1D, ATP5F1C, INS, DNAJA1, NFE2L3, RRAGA, PCYT1A, MYBBP1A, ZNF559-ZNF177, LIN54, TMED10, EIF4B,
RRAGC, PRAMEF22, SASS6, ADCK2, LENG8, ENY2, ASIC1, RBMX2, HYOU1, NFYA, MRPL17, GSTT2, INHBE, SNRNP40, FAM25A, METTL17, PTTG1, ARPP19, MED8, SSX2, DCAF6, STT3A, PTMA, ALG10, BIRC2,
OSGEP, ZNF479, PZP, KLRC2, HGS, TIMM44, GRWD1, SRP14, NPM1, NDUFB9, FAR2, RBM22, MRPS22, H2AC12, DDX24, CSH2, PGAM1, NKTR, RCOR1, ZNF468, CDCA3, MCM10, POLR1D, FCGR1BP, SCAF1,
UBE2N, XPOT, ANKRD11, LCE2B, SMARCE1, TAF8, GEMIN8, EXOC2, PHC1, CNOT9, MANF, SEC16A, NDUFAF4, CELSR2, HMGA1, JAK1, COX7C, H4C14, SMG5, TMEM167A, ALKBH3, ANLN, TMEM183A, TCEAL3, TBCE,
PSAT1, TRIM61, XRCC4, DCTN5, MT1B, GEMIN4, RAP1B, DEFB115, MLX, MT1H, H2BC18, UBE2NL, RFC1, PELP1, MAGED4, PLEKHM1, INTS1, RPAIN, BRCA2, ACTR3, KPNA4, WDR5, TAF3, PAPPA, ITM2B,
UBE2A, ALDH9A1, MRPS5, TUBG2, PIGY, EIF1AY, SMARCC2, LAMTOR2, STX5, RAD17, TCERG1, SNX14, SPIC, PA2G4, LGALS9, DCTN2, MEIG1, MAD2L2, SMS, TAF1A, ERCC6-PGBD3, TFAP4, NDUFC2, KRTAP5-3, POLR2M,
SLC39A10, GNA12, SPCS1, ATP6AP1, ANKRD36, EXOC4, UQCRC2, NDUFA5, KRTAP4-7, SNAPIN, TIMCC, NISCH, DCPH1, NRDC, GLUL, ANKRD65, PDSS1, CD3D, CNOT2, PIGK, MSTO1, KAT6A, ALG9, BTBD3, SPRTN,
LCE3D, ZNHIT3, RPL29, ERVW-1, PAK1IP1, NSMCE3, FDX2, DGCR6, ATP6V1F, RNF168, TMT1A, SNRPC, FAM91A1, MTFMT, KDSR, KRTAP9-6, CEPT1, SCYL1, H2AJ, FAAP24, TRAM1L1, DDX23, CCDC38, ST3GAL1, EXOSC1,
ATL2, CIP2A, RRP36, H2BC5, PPIE, WDR25, TERF1, IDI1, MRPL37, ZNF559, TMX2, DEFB4A, ENDOG, LYRM4, SEL1L, EEF1G, CHTF18, ZBTB39, TRMT10A, STAG2, DPPA3, H2AB3, NDUFB4, TAF13, GTF3C5,
CTU2, DOCK6, TIPARP, HPCAL1, HOXD13, SLC25A5, LIN9, KCNJ3, SPEF2, APC, AKR7A3, ZNF730, UBE2V1, EFNA3, DRC1, TCP11X2, EEF2KMT, RPE, CCDC158, DROSHA, PSMC5, OGDH, DEFB114, NFIC, CCNL1,
NXF1, TRAIP, NDUFA11, KRTAP21-2, UTP3, SCG5, SRRM2, SFTA2, SACK1D, PIN4, ZRANB2, SLC25A38, DHX36, DNAJC8, EXOC8, ZNF829, SLC9B1, VPS54, RPGRIP1L, MYL12A, EHMT2, THAP1, GTF2H4, PGD, CSNK2B,
MORN5, COX6B1, YY1, ISCA1, POM121C, KANSL1, NDUFA13, SUMO4, RBM45, RBM33, MAP1LC3B, WNT6, ZNF653, SHLD2, TOR1AIP2, DIDO1, MT1A, SYT15, RPRD1B, TNNI1, EGLN1, CXorf58, ALG8, EIF4EBP2, PCBP2,
AP1S2, RNF123, SURF6, RAB1A, ATP5PF, KRTAP4-6, CDRT15, DMRTC1, MVD, KRT6B, ZNF486, HNRNPA1L2, PWP1, HRK, AKR1B15, ACIN1, ADAMTS9, REST, DOCK4, STARD7, UROD, MLLT3, BCAR1, CDC25B, PRKACG,
CCDC93, TNS3, C19orf53, CARM1, HNRNPH1, MAGEA2, AIRIM, TRPM7, ACAP3, GLYATL1, BDP1, KIFBP, CCDC144NL, UBQLN4, SLC7A5, TOMM20, GGNBP2, COX5A, GOT2, ISLR2, NUPR2, BMPR1A, KCNT2, LIAS, GAB1,
SLF2, CCDC174, EIF2B1, PPP1R15B, RABL3, PSG11, EOLA2, NDUFS1, C5orf15, CACYBP, HAP1, KRT8, GLTP, PGRMC1, ZNF85, REV3L, UBE2C, DNAJC10, AP2S1, HYDIN, RSAD1, SKP2, SMNDC1, LAMTOR5, LDHA,
FOXA2, LETM1, WAPL, PLXNA2, MRPL50, PGAP6, RAB10, ZFP36L2, RNF207, GPR61, GMNN, VPS50, TFRC, UQCRH, ARHGAP11B, ATP6V0E2, INTS6, VPS36, ARPC2, NASP, PIK3C3, MRPS6, RPS19BP1, RAB18, ACAD9,
STRADB, GAREM1, NSMCE2, DOHH, CHORDC1, KIF20A, PRDX2, RIMBP3B, TSEN2, BTF3, DUSP12, UGCG, NCAPD2, MGAT2, CADM4, DHX9, PIGC, FOXK1, IGLON5, ICE2, STRAP, MYO10, COMMD6, ZNF273, MOS,
ZFAT, MS4A7, KLF10, ORC4, ALG6, NDUFS2, CINP, RGL4, NUBP2, DDT, SSX5, PTP4A1, TRIP10, POLR3D, CXCL2, CCDC107, CITED2, TOE1, ATP5PB, LANCL3, NDUFAF6, URB2, NOTCH2NLA, PPP2R3C, MAPKAPK5,
FECH, YWHAZ, UBE2D3, SPRR1B, LRRK2, MMAA, GCSH, FAHD2B, CENPQ, SMIM17, RBM28, HS1BP3, H2AC25, CNOT7, SLC33A1, CCND1, PPP1R11, MIXL1, DIP2B, LAMTOR1, KLF16, DNAJB11, MRPS21, HLA-B, TEX13B,
TVP23C-CDRT4, BNIP3, MRPL10, HSD3B1, MRPL35, CUEDC1, TYMS, HSPE1
